GUCY2F
Homo sapiens, Harmonizome dataset LINCS L1000 CMAP CRISPR Knockout Consensus Signatures

guanylate cyclase 2F, retinal. The protein encoded by this gene is a guanylyl cyclase found predominantly in photoreceptors in the retina. The encoded protein is thought to be involved in resynthesis of cGMP after light activation of the visual signal transduction cascade, allowing a return to the dark state. This protein is a single-pass type I membrane protein. Defects in this gene may be a cause of X-linked retinitis pigmentosa. [provided by RefSeq, Dec 2008] (NCBI Entrez Gene Database, 2986)

Link: https://ncbi.nlm.nih.gov/gene/2986
Set type: gene perturbation
Association: gene-gene associations by differential expression of gene A following perturbation of gene B
Measurement: gene expression by L1000 assay

Increased expression (249):
MAP7, PUF60, HSPA1A, TXNDC9, RGCC, OXA1L, YBX3, PDE4B, EREG, ENOPH1, DIPK1A, RNPS1, IRS2, SPRED2, GRB7, NNMT, ESRP1, COPS7A, AREG, ZMYM2, MBL2, CHGB, MGLL, SCGB2A1, HSPH1,
AZGP1, ASCL1, SWAP70, TUBB2A, PPFIBP2, HMGCS2, VAMP8, LGALS4, TPM2, GPRC5B, CTSZ, GRIA2, STMN2, BAG3, TOX3, KHDRBS3, TFAP2C, CA2, MMP3, FOSL2, SPR, KLF6, EMX2, OXTR, SPTBN1,
PPP1R15A, BIK, SETD5, L1CAM, CRABP2, CCDC88A, RET, MEF2C, PAEP, DNAJA1, CRIP1, KRT20, IER5, NPAS2, NCAN, MCF2L, TRAF3IP2, SEPTIN11, IQCK, PODXL, MFAP5, SLC2A10, GRIA1, CCT7, PFKP,
UBR5, DHTKD1, TTC39A, DDIT3, PTPRD, ADM, SYT17, HSD17B6, SLC7A11, KCTD5, ADAM28, APEX1, KCNN3, TFF1, PCSK1, ATP6V1C1, FIS1, TMEM176B, DDAH1, NR4A2, SPINK1, DPP8, SPON1, MYO6, ABLIM1,
FA2H, FTH1, SLC1A1, DTX4, GALNT14, COG7, HIPK3, ASS1, HOMER1, KLF4, PHLPP1, COL11A1, KRT7, AGPAT5, A2M, PMP2, FABP7, TNFRSF1A, TMEM131, CLDN10, MMP10, SLC43A3, WNK1, ACTB, CCNB1,
SLC4A4, TAOK3, PLP1, CD1E, SNRNP200, BHLHE41, CCT4, HPGD, SPINK4, COPA, STIP1, SLC27A2, CHST1, MLPH, XPO1, RBBP4, FKBP4, TRAF5, CYC1, STMN4, CCT8, WASHC4, CEMIP, FNBP1, MTCL1,
TRAPPC3, TCP1, TNFRSF21, ACTC1, DDX42, HSPB1, SUPV3L1, BTF3P11, ZBTB35, GAB2, TRIM36, PBX3, DDX21, MRPS28, ACTG2, HSPA8, MED22, TBC1D8, PTP4A1, NEBL, LMAN1, EIF3F, ASRGL1, LASP1, AK1,
NUCLEOLIN, ETNPPL, PDZK1, PSMB2, HNMT, PAPSS2, RIMBP2, EFR3A, MOCOS, PHLDA2, SGCG, GSE1, NT5E, LGALS9, IFNGR1, HACD3, SLC67A1, ACSL1, RUNX1, PCK1, PSMC3, TFF3, CLPX, HSF1, NIT1,
USP9X, SST, TNFAIP6, KRAS, SEZ6L2, DPYSL3, RABEP2, RSRC2, CRYAB, HSD17B2, CYP2C8, DNAJB1, RAB11FIP1, KCNN4, ORC1, EEF1A2, RABGAP1, HSPA14, MFSD6, C9, GRAMD2B, MYB, HNRNPA1, SLC38A1, AKR1C4,
SASH1, ETFB, PGAP4, SMPDL3A, PNOC, MYBPC1, KARS1, HSPD1, TDO2, FAIM2, PCGF1, ARL14, RXYLT1, PLPP2, PRSS21, NOVA1, CCT3, TRPA1, SPAG6, CD1B, MAP4K3, AP1G1, PGAP3, ALDH5A1

Decreased expression (248):
CSTA, SLPI, MMP9, JCHAIN, MGP, ID1, LYZ, NELL2, MAGEA3, CXCL12, NIBAN1, S100A9, TMT1A, PLBD1, TSPAN13, CFI, FRZB, SFRP1, CST3, IGFBP2, LTF, GPC3, SERPINA1, S100A8, KRT5,
AFP, RPS4Y1, IGFBP5, HS2ST1, KRT14, PI3, GSTM3, APOBEC3G, ID4, PRF1, LY75, GZMA, SKIC8, PTGDS, BLTP2, POLR2D, MAGEA12, IL2RG, TFPI2, ZNF185, MYBL1, CLIC3, ITK, SPTSSA, CCL5,
OLFM4, IL7R, NHS, GZMK, STC2, KRT16, CLEC7A, CPVL, PPBP, KRT6B, FAM162A, C7, RASGRP1, S100P, VEGFA, PGAM1, GPR171, PLCB1, GZMB, COL14A1, NCF2, LCN2, PLS3, LGALS3, CHST2,
GCH1, FGG, DCK, KLRB1, IL2RB, GPR65, DHRS2, SYNE3, SPRR1B, LPAR6, FST, CEACAM6, TOMM34, KYNU, AKR1C3, FEZ1, PKP1, EFEMP1, CYTL1, KRT19, IFITM1, CSRP3, SVIL, XCL1, ROBO1,
TAX1BP3, NFE2L2, DKK1, GZMH, LAMB1, APMAP, CNN3, MXRA7, CRISP3, FSTL1, CD96, COCH, MAGEA1, CD8A, MNAT1, KRT13, CAV1, SELENOP, DSG3, MAL, KRT17, DPM3, COL6A2, MAFB, CSF2RB,
GNG10, GSTA4, SNAP23, PRKAR2B, CD48, LEF1, CCL19, PLTP, RXRA, CFD, BDH2, HLA-DPA1, APOB, MEIS2, GNLY, RAD23B, HMGCS1, ERAP2, SPRR2B, MCOLN1, GBP1, LDOC1, CHKB, ARPC5, LRRC17,
ADD3, NRN1, MAF, KRT15, BCHE, PRDX2, NKG7, TNFSF4, IFI27, SLC6A8, CAMP, BGN, S100A12, BIRC3, CXCL13, SPRR1A, KRT6A, TACSTD2, CCL20, NBEAL2, ADIRF, ALDH1A3, COL1A2, ANK2, CHRDL1,
ID3, F2R, HAS2, TXNIP, LGALS2, SERPING1, ADRB2, FLOT2, LY6D, SERPINE2, WFS1, WWC3, CST7, CLU, PCP4, ARHGEF40, RPA3, FGL2, ISLR, BPGM, MIR22HG, FCGR3B, NUP50, CCL2, FAM8A1,
PKIA, TP63, PF4, SERPINA5, GEM, CDKN2C, DNAJB6, BTN3A1, TBL1X, JAG1, ABCA8, PLAT, BST2, CDC42, GGH, DHRS7, SERPINB2, CTNNAL1, HOPX, SRGN, COL6A1, IFI44, H2AC6, CD2, CBX7,
SMYD2, PEX11A, GJA1, SUB1, ASNS, SOCS2, ANK3, GCA, BPI, PDZD8, VCAM1, PPT1, DEFA4, LTBP2, CXCL9, ARHGAP15, HPRT1, SDHAF3, VLDLR, FCN1, TIMP1, GNAO1, CHSY1
